Gene list: Hypoxic Editing Apobec3G Lymphocytes GSE114519 1
Species: Homo sapiens
Database: Enrichr library RNAseq Automatic GEO Signatures Human
Study: GSE114519
Set type: genes differentially expressed between conditions of a GEO RNA-seq study

Up-regulated or higher (250):
RPUSD2, TRIM28, S1PR5, TUBA3E, RAB26, MEPCE, GPATCH4, SERF1B, IER2, LXN, SERTAD1, ZNF132, TTC19, PKD1L3, RAB35, ZNF281, TUBA3D, TUBB1, COL17A1, ZNF57, TPRN, PPL, SLC39A3, CPT2, ZNF547,
ZNF35, PRG4, BCL7B, HOXA2, NIPA2, FBXO5, ZBTB9, CFB, LRRN1, ZNF549, LOXL4, URB2, CHST10, S1PR1, GJB7, H2AC13, TIMM22, SLC67A2, MYD88, CTR9, ELL3, ZNF597, CEBPA, FBXL2, NDUFC2,
SLC16A1, TWNK, RIC8A, PCARE, ELOVL1, ZNF761, MAGOH2P, TOR1B, KLHL11, UMPS, VANGL1, KLF2, RBM15B, YRDC, STX11, SPATA31G1, HS3ST3A1, ZNF561, ZIK1, KIR2DL4, CD274, MOCS1, PIGW, POGK, GPBAR1,
FEM1A, DNAAF1, CCNQ, ZNF835, CANT1, TM2D2, RSPH9, TXNRD1, AP5S1, CHRNB2, DUS3L, SRSF7, ZNF45, PDP1, OPN1SW, SLC39A14, SDR42E1, ZNF614, TOR1A, DDX28, ZNF543, HCRTR1, SLC29A3, POLR1B, AKIRIN1,
NUTM2G, FAM43A, ORM2, NUDT19, ACSL3, KIAA2013, MAP1S, FANCE, B9D2, SLC7A7, RIMBP3B, ZNF625-ZNF20, CHST2, ARG1, PCYOX1, ASTL, OTUB2, TMEM115, ZNF765, ZNF628, CEP76, TUBB2A, HGH1, ZNF540, HNRNPAB,
NOP16, UBE2D1, CHRNA2, TUBB4B, TAF13, RFK, ADPRS, ZNF28, ZNF527, RHEBL1, COCH, SPRING1, PPP1CA, CASTOR2, SLC22A5, WDR53, YWHAB, TRMT5, GJA9, PPT1, ZNF180, PNP, ZNF844, FZD8, CHUK,
CRYBA1, LAP3, URGCP, MRM2, TLE1, EPB42, MT1XP1, FUT4, ZNF268, LSG1, TOE1, ZBTB42, MAT2A, ZNF408, TOB2, MED19, ZNF502, UBE2S, AP5B1, ICMT, ATP6V0D1, ZNF195, PCNA, UBE2T, ZNF813,
ZNF776, ALG1, KLHL10, FAM86HP, GALNT11, ZNF416, HYLS1, DRC10, ALDH1B1, RIMBP3, OTUD1, RRP15, CFAP298, SACK1D, LAPTM4B, ZNF668, SPRYD4, OAT, HSD11B2, SLC52A2, RPL23AP24, ZNF551, CNTNAP1, RPSAP18, VPS18,
SRRM5, LENG9, TNS2, CMTR2, C22orf23, TMEM70, ZNF845, NT5E, SKIL, IDH3A, DOLK, SAC3D1, ZNF468, TINF2, DAG1, ACTB, EGR2, ZNF669, ADAMTS1, PLAGL2, GPATCH3, MEX3D, HACD3, LIG4, AC005488.11,
CCT5, TTPAL, PRSS3P5, POLR1C, GSPT2, NOL11, ACP4, UBE2SP2, AC007899.3, ZNF225, SLC10A1, ZNF530, ZFP82, ZNF140, SRSF6, BTG2, HPS6, PGBD2, ZNF260, H3C1, SLC61A1, RRAGC, RIPOR3, ZNF557, ZNF222

Down-regulated or lower (250):
AC004980.10, AC006014.7, AC025335.1, AC090498.1, AC241585.1, ADAM28, ADM, AFF1, AMZ2P1, ANKRD13A, ARHGAP15, ARHGAP35, ARHGAP8, ARK2C, ARL6IP4, ARNT, ARPC2, ASCC1, ATG9B, ATP7A, ATXN1, BDH2, BHLHE40, BNIP3L, BTN2A2,
BTN2A3P, BTN3A1, C1QTNF12, C7orf57, CABP4, CALCOCO2, CARF, CBR4, CBX5, CCDC107, CCDC163, CCDC74A, CCL3, CCNG2, CD37, CD72, CEP57, CFAP36, CFAP45, CFDP1, CH17-264B6.3, CHD5, CLIP4, CREB3L2, CSNK2B,
CTC-398G3.6, CTD-2006C1.13, CTD-3214H19.4, CUTC, CYP2B7P, DDHD2, DDR2, DDX24, DDX41, DDX50, DNAH17, DNASE1L1, DRAP1, DST, DYNC2I1, EMC2, EMC9, ENO2, ERGIC1, ERO1A, ETV6, EXOSC8, FAM13A, FANCD2, FEM1C,
FGFR1OP2, FIS1, FMC1-LUC7L2, FNDC3A, FRG1CP, GBE1, GBP2, GEMIN8, GLE1, GMPPA, GOLGA5, GPI, GPRIN3, GS1-259H13.13, GSDMB, H1-4, H2AC18, H2AC6, H2AC7, H2AC8, H2BC10, H2BC11, H2BC12L, H2BC14, H2BC18,
H2BC19P, H2BC21, H2BC26, H2BC4, H2BC5, H2BC6, H2BC7, H2BC8, H2BC9, HAUS4, HIC1, HILPDA, HMGB2, HSD17B7P2, IDH3G, IFT122, INO80B, INSR, KDM4C, KDM5B, KLRC3, KLRC4, KLRC4-KLRK1, LGALS8, LIMA1,
LIMD1, LMAN1, LMAN2, LRRC23, LSP1, MAGOHB, MBNL2, MECP2, MED15, MIMS1, MLLT3, MNMIP1, MRPL17, MRRF, MSL3, MTRNR2L1, MTRNR2L12, MTRNR2L4, MTRNR2L6, MTRNR2L8, N4BP3, NBPF9, NCKIPSD, NDUFA7, NDUFB4,
NDUFV1, NFIL3, NPM1P17, OPTN, P4HA1, P4HB, PACS1, PARP6, PAXX, PCIF1, PCOLCE, PDIA4, PDK1, PGA3, PHF21A, PIPOX, PITPNM3, PLIN2, POU2F1, PPP3CC, PRKCB, PRR5-ARHGAP8, PSMA3, PSTPIP2, PTPRM,
R3HDM2, RAB11B, RAD51B, RBM14-RBM4, RBM41, RBM44, RBPJ, RGS9, RNF181, RNMT, RP1-37E16.12, RP11-123K3.4, RP11-163E9.2, RP11-231C14.6, RP11-298A10.1, RP11-298A10.2, RP11-430C7.2, RP11-61L23.2, RP11-632K20.7, RP11-872D17.8, RP5-1000K24.2, RTCA, RYBP, SAP30, SCFD1,
SDCBP2, SEC24D, SEPTIN9, SETBP1, SIL1, SKAP1, SLC2A3, SLC34A1, SLC43A3, SMAP1, SNAPC3, SNRPA, SPAG9, STAT3, STRC, STX4, STX8, SYTL3, TAF15, TANC2, TBC1D32, TCEA1P2, TEX2, TMSB4XP6, TNFRSF14,
TNNT3, TRGV7, TRIOBP, TRPT1, U2AF1L4, UBAP2L, UBE2F-SCLY, UBE2V1, UPK2, UPP1, VAMP2, VAMP4, VEGFA, WDFY1, WDR45, WDR54, WSB1, XRCC1, YARS1, YEATS2, ZBTB20, ZBTB25, ZNF185, ZNF395, ZNF609
